Organism: Homo sapiens
Source: Enrichr library LINCS L1000 Chem Pert
Set type: genes differentially expressed after treatment with a drug or compound
Resource: https://clue.io/

Up-regulated or higher (126):
AASS, ABAT, ABCA1, ALDOB, ALOX5AP, AMT, AMZ2, ANKRD12, ANP32A, AP1S1, AP1S2, AP3S2, APEH, APOE, ARIH1, ASIC2, ATP5F1D, AVL9, B9D2, BICD2, BLCAP, BNC2, BRCA2, BTN3A3, C11ORF48,
C11orf71, C2CD5, CA4, CACNB2, CANT1, CASKIN2, CAV2, CCDC25, CCDC59, CCDC92, CCL5, CCND1, CCR3, CD81, CDC5L, CDHR1, CEP72, CEP97, CETN1, CFH, CLEC16A, CLN3, CNMD, CRBN, CRISP3,
CXCL9, CXXC1, CYP2U1, DDIT4, DICER1, DMWD, DPM2, DTL, DYNC1LI1, EDEM3, EGOT, EP300, ERG, ERGIC3, ERLIN1, ERVMER34-1, ESR1, ETV2, F13B, FAM53C, FDFT1, GARRE1, GLP2R, GNAT1, HCG4B,
HDAC6, HEBP1, HEG1, HOXA2, IL6ST, IQGAP1, KCNA6, KCND3, KCNJ12, KDR, LEPR, LGR5, LOC100170939, LOC389906, LOXL1, LYRM1, MAP2K4, METTL4, NOC2L, NPR2, NPY, NR0B1, NR0B2, NUP62, OGFRL1,
PAX8, PKP3, PLEKHM1, PLXNA1, PMM2, POLD4, PPP1R14B, PPWD1, PRCP, PTPRC, QKI, RGS5, RPAP1, RPL18, SLC14A2, SLC35F6, SMC1A, SOX11, SPACA9, SYNGR3, TMEM258, TMEM97, TP53, TRIM13, TSEN2,
WASHC3

Down-regulated or lower (92):
- ACAT2 (acetyl-CoA acetyltransferase 2)
- ACOT7 (acyl-CoA thioesterase 7)
- ACSL5 (acyl-CoA synthetase long chain family member 5)
- AGGF1 (angiogenic factor with G-patch and FHA domains 1)
- AKTIP (AKT interacting protein)
- ALDH4A1 (aldehyde dehydrogenase 4 family member A1)
- AMD1 (adenosylmethionine decarboxylase 1)
- APAF1 (apoptotic peptidase activating factor 1)
- ARF1 (ARF GTPase 1)
- ARMC1 (armadillo repeat containing 1)
- ASS1 (argininosuccinate synthase 1)
- ATRX (ATRX chromatin remodeler)
- BAX (BCL2 associated X, apoptosis regulator)
- BAZ2A (bromodomain adjacent to zinc finger domain 2A)
- BCAT1 (branched chain amino acid transaminase 1)
- BCL7A (BAF chromatin remodeling complex subunit BCL7A)
- CABIN1 (calcineurin binding protein 1)
- CALM3 (calmodulin 3)
- CAPNS1 (calpain small subunit 1)
- CASP3 (caspase 3)
- CD164 (CD164 molecule)
- CDC25A (cell division cycle 25A)
- CDK10 (cyclin dependent kinase 10)
- CEACAM1 (CEA cell adhesion molecule 1)
- CES1 (carboxylesterase 1)
- CHST3 (carbohydrate sulfotransferase 3)
- CLINT1 (clathrin interactor 1)
- CNOT4 (CCR4-NOT transcription complex subunit 4)
- COBLL1 (cordon-bleu WH2 repeat protein like 1)
- CR2 (complement C3d receptor 2)
- CSGALNACT2 (chondroitin sulfate N-acetylgalactosaminyltransferase 2)
- CTTN (cortactin)
- DOCK9 (dedicator of cytokinesis 9)
- DUSP3 (dual specificity phosphatase 3)
- EFCAB14 (EF-hand calcium binding domain 14)
- EIF3G (eukaryotic translation initiation factor 3 subunit G)
- EPS8L2 (EPS8 signaling adaptor L2)
- ERBB2 (erb-b2 receptor tyrosine kinase 2)
- ETF1 (eukaryotic translation termination factor 1)
- ETS2 (ETS proto-oncogene 2, transcription factor)
- FXYD3 (FXYD domain containing ion transport regulator 3)
- GABRA6 (gamma-aminobutyric acid type A receptor subunit alpha6)
- GALR3 (galanin receptor 3)
- GNG5 (G protein subunit gamma 5)
- GPAA1 (glycosylphosphatidylinositol anchor attachment 1)
- GPR161 (G protein-coupled receptor 161)
- GRB14 (growth factor receptor bound protein 14)
- HMBS (hydroxymethylbilane synthase)
- HNRNPL (heterogeneous nuclear ribonucleoprotein L)
- HSPA1A (heat shock protein family A (Hsp70) member 1A)
- IFT122 (intraflagellar transport 122)
- IGSF3 (immunoglobulin superfamily member 3)
- KARS1 (lysyl-tRNA synthetase 1)
- KCNJ13 (potassium inwardly rectifying channel subfamily J member 13)
- KCNJ14 (potassium inwardly rectifying channel subfamily J member 14)
- KIFBP (kinesin family binding protein)
- KLHL27 (kelch like family member 27)
- KPNB1 (karyopherin subunit beta 1)
- LRIT1 (leucine rich repeat, Ig-like and transmembrane domains 1)
- LSR (lipolysis stimulated lipoprotein receptor)
- ME2 (malic enzyme 2)
- MTCL1 (microtubule crosslinking factor 1)
- NPY4R (neuropeptide Y receptor Y4)
- NR4A2 (nuclear receptor subfamily 4 group A member 2)
- NRG1 (neuregulin 1)
- NUP210 (nucleoporin 210)
- PAFAH1B1 (platelet activating factor acetylhydrolase 1b regulatory subunit 1)
- PAICS (phosphoribosylaminoimidazole carboxylase and phosphoribosylaminoimidazolesuccinocarboxamide synthase)
- PRDM4 (PR/SET domain 4)
- PSME1 (proteasome activator subunit 1)
- PTMA (prothymosin alpha)
- QTGAL (queuosine-tRNA galactosyltransferase)
- RECK (reversion inducing cysteine rich protein with kazal motifs)
- SGF29 (SAGA complex associated factor 29)
- SMNDC1 (survival motor neuron domain containing 1)
- SPTAN1 (spectrin alpha, non-erythrocytic 1)
- STC1 (stanniocalcin 1)
- TENT4A (terminal nucleotidyltransferase 4A)
- TPD52L2 (TPD52 like 2)
- TRAPPC6A (trafficking protein particle complex subunit 6A)
- TSLIG2 (tRNA splicing ligase complex subunit 2)
- UBE3C (ubiquitin protein ligase E3C)
- YRDC (yrdC N6-threonylcarbamoyltransferase domain containing)
- ZNF10 (zinc finger protein 10)
- ZNF783 (zinc finger protein 783)
- ZNF787 (zinc finger protein 787)
- ZNF79 (zinc finger protein 79)
- ZNF83 (zinc finger protein 83)
- ZNF862 (zinc finger protein 862)
- ZNHIT2 (zinc finger HIT-type containing 2)
- ZNHIT3 (zinc finger HIT-type containing 3)
- ZNHIT6 (zinc finger HIT-type containing 6)

Set: CPC009 VCAP 24H-BRD-K28366633-10.0
